# 14d WY

Organism: Rattus norvegicus
Source: Enrichr library TG GATES 2020
Set type: genes differentially expressed in rat or human cells and tissues after a compound
Resource: https://toxico.nibiohn.go.jp/english/

Genes (1993):
2610008E11Rikl, 6430548M08Rikl, Aadac, Aarsd1, Aass, Abat, Abca3, Abca8a, Abcb1a, Abcb9, Abcc2, Abcc3, Abcc8, Abcg1, Abcg2, Abcg8, Abhd1, Abhd11, Abhd12, Abhd13, Abhd14b, Abhd15, Abhd16a, Abhd2, Abhd4,
Abhd5, Abhd6, Abi2, Abi3bp, Abitram, Ablim1, Ablim3, Abracl, Abtb3, Acaa2, Acaca, Acacb, Acad10, Acad11, Acadl, Acadm, Acads, Acadsb, Acadvl, Acat1, Dap, Acbd4, Acbd6, Ackr4, Ackr5,
Acmsd, Aco1, Aco2, Acot1, Acot12, Acot2, Acot3, Acot4, Acot7, Acot8, Acot9, Acox2, Acp3, Acp5, Acsf2, Acsf3, Acsl1, Acsl3, Acy3, Adam15, Adam22, Adamts5, Adamts9, Adcy10, Adgra1,
Adgra3, Adgrf5, Adgrl4, Adgrv1, Adh1c, Adh4, Adh7, Adig, Adipor2, Adora1, Adora2a, Adora2b, Adpgk, Adra1b, Adra2b, Adsl, Adtrp, Aff1, Afg3l2, Afm, Agmat, Ago2, Agpat3, Agtr1a, Agtrap,
Agxt, Ahsa1, Aif1, Aig1, Aimp1, Ak6, Akap1, Akap7, Akr1b1, Akr1b7, Akr1c14, Akr1c3l1, Akr1d1, Alad, Alcam, Aldh18a1, Aldh1a1, Aldh1a3, Aldh1b1, Aldh1l1, Aldh1l2, Aldh2, Aldh3a2, Aldh5a1, Aldoa,
Alg12, Alg8, Alpl, Amacr, AMD2, Amh, Amigo2, Ang, Angptl2, Angptl3, Angptl4, Angptl6, Ankh, Ankrd17, Ankrd37, Anp32b, Anxa1, Anxa3, Anxa7, Dao, Aoc1, Ap1s2, Ap3m1, Apaf1, Apbb1ip, Apcs,
Apeh, Apex1, Aph1a, Apip, Apmap, Apoa1, Apoa2, Apoa4, Apoa5, Apoc2, Apoc3, Apol7a, Apom, Apon, APOO-PS, Apool, Appl1, Aqp3, Aqp7, Aqp8, Aqp9, Arap1, Arap2, Arfgap3, Por,
Arhgap10, Arhgap11a, Arhgap12, Arhgap23, Arhgap24, Arhgap25, Arhgap5, Arhgef10l, Arhgef16, Arhgef19, Arhgef28, Arih1, Armc9, Arpc1b, Arpp19, Arsb, Art2b, Asb5, Asf1a, Asgr1, Asgr2, Asl, Asns, Aspg, Ass1,
Atad3a, Atf4, Atf6b, Atf7ip, Atoh8, Atosa, Atox1, Atp11a, Atp11c, Atp1a1, Atp2a2, Atp2b2, Atp5if1, Atp6v0d1, Atp6v1e1, Atp8a1, Atxn1l, Atxn7, Atxn7l1, Aurkb, Avpr1a, Awat1, Axl, AY036118, B2m,
B3galt4, B3gnt2, B4galt1, Baat, Bace2, Bag3, Banf1, Bbox1, Bbs2, Bcar1, Bche, Bckdha, Bcl2l14, Bcl3, Bcl6b, Bcor, Bdnf, Bdp1, Bex3, Bfar, Bgn, Bicdl1, Blm, Bmf, Bmp4,
Bmp5, Bnip2, Bola3, Bop1, Bphl, Brix1, Btbd10, Bub1, Bysl, C11h21orf91, C11h3orf70, C13h2orf76, C1galt1, C1galt1c1, C1qa, C1qb, C1qbp, C1qc, C1qtnf1, C1qtnf5, C1rl, C1S1, C20h6orf136, C2cd2, C2cd2l,
C2h3orf80, C2h4orf46, C4bpa, C4bpb, C5h1orf50, C5h8orf34, C5l1, C7h19orf25, C8a, C8b, C8g, C8h11orf65, Ca2, Ca3, Ca5a, Ca5b, Ca7, Cab39l, Cabcoco1, Cacna1f, Cacna2d3, Cadm1, Cadps2, Calcrl, Calml4,
Calr3, Camk2d, Cap2, Capg, Caprin1, Carhsp1, Cask, Casp4, Cav2, Cavin2, CBM2, Cbx1, Ccdc107, Ccdc167, Ccdc28b, Ccdc62, Ccdc80, Ccdc86, Ccl24, Ccl5, Ccl6, Ccl9, Ccna2, Ccno, Cct2,
Cct3, Cct4, Cct6a, Cct8, Cd14, Cd163, Cd1d1, Cd200r1, Cd300a, Cd302, Cd4, Cd46, Cd47, Cd48, Cd53, Cd5l, Cd63, Cd68, Cd9, Cd99, Cdc20, Cdc42ep1, Cdca7, Cdh2, Cdk14,
Cdkal1, Cdkl2, Cdkl4, Cdo1, Cdpf1, Ceacam1, Cebpz, Cenpk, Cep76, Cept1, Ces1c, Ces1e, Cetn2, Cfd, Cfh, Cfhr1, Cfi, Cgref1, Chac2, Chchd10, Chchd3, Chchd6, Chchd7, Chek1, Chic1,
Chka, Chkb, Chmp4c, Chn2, Chpf, Chrna2, Ciao1, Ciao2b, Cidea, Cideb, Cimap1b, Cinp, Ciroz, Cited2, Cklf, Clcn5, Cldn14, Cldn25, Clec14a, Clec4a2, Clec4f, Clmb, Clpp, Colq, Cluh,
Clybl, Cmbl, Cmss1, Cmtm6, Cmtm8, Cmya5, Cnpl, Cnpy4, Cobll1, Col14a1, Col18a1, Col1a2, Col3a1, Col4a5, Col5a2, Col6a1, Col6a3, Colec11, Colec12, Colgalt1, Commd6, Copg1, Cops3, Cops7a, Coq10a,
Coq3, Coq7, Corin, Coro1a, Coro2a, Cotl1, Cox14, Cox15, Cpb2, Cplx2, Cpne8, Cpq, Cpsf3, Cpt1a, Cpt1b, Cpt2, Cr1l, Crat, Creb3, Creb3l3, Crebl2, Creld1, Crem, Crip1, Crip2,
Cript, Crot, CRXOS, Cry1, Crybg2, Crym, Csf1r, Csgalnact1, Csrp1, Ctc1, Ctps1, Ctps2, Ctsc, Ctsd, Ctse, Ctss, Cwc25, Cxcl1, Cxcl12, Cxcl13, Cxhxorf38, Cxxc1, Cyfip2, Cyp17a1, Cyp1a2,
Cyp2c6, Cyp2d4, Cyp2f4, Cyp2j3, Cyp2j4, Cyp2t1, Cyp39a1, Cyp3a18, Cyp3a23-3a1, Cyp3a9, Cyp4a1, Cyp4a3, Cyp4f1, Cyp4f6, Cyp4v3, Cyp51, Cyyr1, Czib, Dab1, Dab2, Dab2ip, Dact2, Dag1, Dcn, Dctpp1,
Dcxr, Ddah1, Ddb2, Ddc, Ddhd1, Ddhd2, Ddit3, Ddit4, Ddx21, Ddx27, Ddx28, Ddx31, Ddx39b, Decr1, Decr2, Dennd2d, Dgat1, Dhcr7, Dhdds, Dhps, Dhrs4, Dhrs7, Dhtkd1, Diablo, Dimt1,
Dio1, Dipk1a, Dipk2a, Dlc1, Dmgdh, Dnaaf9, Dnajb11, Dnajb5, Dnajb6, Dnajb9, Dnajc12, Dnajc2, Dnajc3, Dnase2b, Dock3, Dph5, Dpp4, Dpp7, Dpt, Dpy19l1, Dpy19l3, Dpyd, Dpys, Drc3, Drosha,
Dsc2, Dsg2, Dstl1, Dtd1, Dtx4, Duoxa1, Dusp1, Dusp6, Dusp7, Dut, Dynll2, Dyrk2, E2f5, Ech1, Echdc1, Eci1, Eci2, Ecm1, Ect2, Edem1, Ednrb, Eea1, Eef1akmt1, Eef1e1, Eeig2,
Eepd1, Efna1, Efr3a, Egr1, Ehbp1, Ehhadh, Eid2, Eif1a, Eif1b, Eif2b3, Eif2s1, Eif2s2, Eif3a, Eif3c, Eif3g, Eif4a3, Eif4b, Eif4ebp1, Elapor1, Elmod3, Elovl1, Elovl6, Elp6, Emc6, Emc9,
Emilin1, Eml2, Enc1, Enpp1, Enpp2, Enpp3, Enpp5, Entpd4, Entpd5, Epb41l1, Epcam, Ephb4, Ephb6, Eppk1, Eprs1, Erc1, Ergic1, Ergic2, Ermard, Ero1b, Erp44, Esr1, Etfdh, Ethe1, Ets1,
Eva1a, Eva1b, Exosc3, Exosc4, Exosc5, Exosc7, Exph5, Extl1, F5, Fabp3, Fabp7, Fads1, Fads2, Fads3, Fam110a, Fam117b, Fam120c, Fam13a, Fam13c, Fam149a, Fam174c, FAM177A, Fam89a, Fancl, Farsb,
Fasn, Fbn1, Fbxl4, Fbxo21, Fbxo30, Fbxo33, Fcer1g, Fcgr1a, Fcgr3a, Fcna, Fdps, Fermt3, Fetub, Fev, Fez1, Fga, Fgf1, Fgf21, Fgfr2, Fgfr3, Fgfr4, Fgl1, Fgl2, Fgr, Fhit,
Fitm2, Flii, Flywch2, Fmo1, Fmo3, Fmo4, Fn3k, Folr2, Foxa3, Foxh1, Foxp2, Fpgs, Frmpd4, Fsaf1, Fsd1l, Ftcd, Ftsj3, Fubp1, Fundc2, Fxyd2, Fxyd6, Fyb1, Fyco1, Fzd4, Fzd6,
Fzr1, G6pc2, Gaa, Gadd45a, Gadl1, Gale, Gar1, Gars1, Gart, Gas5, Gas6, Gatm, Gca, Gcdh, Gchfr, Gde1, Gfra3, Gga2, Ggcx, Ggta1, Ghitm, Gja4, Gjd3, Gla, Glrx2,
Glrx3, Gls, Gls2, Glt1d1, Glyat, Gm2a, GM50478, Gmcl1, Gmfg, Gna12, Gnai3, Gnat3, Gne, Gng12, Gnl3, Gnpat, Gorasp2, Gosr1, Gpam, Gpatch4, Gpc4, Gpcpd1, Gpd2, Gpkow, Gpld1, Gpr108,
Gpr146, Gpr19, Gpr37, Gprasp2, Gprasp3, Gprc5c, Gpsm3, Gpt2, Gpx3, Gramd1b, Gramd2b, Grb10, Grin2c, Grpel1, Gsap, Gsdmd, Gspt2, Gstp3, Gtf2h1, Gtf3c3, Guca2b, Gucy1a1, Gucy1b1, Gulo, Gusb,
Gyg1, H1f10, H6pd, Haao, Hacd2, Hacl1, Hadha, Hadhb, Hao2, Harbi1, Haus4, Hbs1l, Hck, Hdc, Hdgfl3, Hdhd2, Hdhd3, Hebp2, Heca, Hectd1, Hes6, Hexim1, Hgd, Hibch, Hirip3,
Hlcs, Hmces, Hmgcl, Hmgcr, Hmgcs2, Hmgn2, Hmmr, Hnrnpa1, Hnrnpu, Hoga1, Homer1, Homer2, Hopx, Hpcal1, Hpf1, Hpn, Hs2st1, Hscb, Hsd11b1, Hsd11b2, Hsd17b10, Hsd17b4, Hsd17b6, Hsdl2, Hsp90ab1,
Hspa4l, Hspb1, Hspd1, Hspe1, Htatip2, Htra1, Hyal3, Hyls1, Hyou1, Iars1, Iars2, Ica1, Icam2, Icoslg, Id1, Ide, Idi1, Idua, Ier3, Ifitm1, Ifitm2, Ifitm3, Ifrd1, Ift122, Ift25,
Ift57, Igdcc4, Igfals, Igfbp3, Igfbp4, Igfbp7, Igsf10, Ikbip, Il11ra1, Il17ra, Il18, Il18bp, Il1r1, Il1rap, Il33, Il3ra, Immt, Impa2, Impdh2, Ing1, Inhba, Inmt, Ino80c, Insig2, Ints6,
Ints6l, Ipo11, Ipo4, Ipo5, Ipo7, Iqgap2, Iqsec1, IRGM1, Irgm2, Irx1, Islr, Isoc2b, Isyna1, Itga1, Itga2b, Itga5, Itgal, Itgav, Itgb2, Itgb3, Itih1, Itih4, Jam2, Jam3, Jcad,
Jpt2, Kat2b, Kcna5, Rerg, Elk3, Kcnk5, Kdelr3, Kdm5b, Kdr, Kgd4, Kif11, Kif16b, Kif20a, Kif20b, Kif21a, Kif22, Klf10, Klf11, Klf2, Klf4, Klf9, Klhl18, Klhl2, Klkb1, Klrg1,
Kmo, Kng2, Knstrn, Kntc1, Krcc1, Krt19, Krt23, Krtap1-5, L3hypdh, Lactb2, Lama3, Lamc1, Lamc2, Lancl1, Lap3, Laptm5, Lcat, Lclat1, Lcnl, Ldb2, Ldha, Cdk1, Ldhb, Ldhd, Lect2, Lepr,
Lgals1, Lgals3, Lgmn, Lhfpl1, Lilra5, Lima1, Limk2, Lin7a, Lipc, Lipe, Lman1, Lman2l, Lmcd1, LOC100910973, LOC100911806, LOC100911946, LOC100912041, LOC100912093, LOC100912469, LOC100912602, LOC102546784, LOC102549726, LOC102550606, LOC102550824, LOC102552343,
LOC102552369, LOC102553917, LOC102554026, LOC102555644, LOC120102855, LOC134484068, LOC500013, LOC501038, LOC684841, Lonp2, Lox, Loxl2, Lpcat3, Lpgat1, Lpl, Lrat, Lrig1, Lrp3, Lrp5, Lrpprc, Lrrc51, Lrrc8c, Lrrfip1, Lrtm2, Lsm10,
Lsm3, Lss, Ltbp1, Ltbp4, Ltc4s, Ly6e, Ly86, Lynx1, Lypd1, Lyplal1, Lyrm2, Lysmd2, Lysmd4, Lyz2, Lztfl1, Macrod2, Mad1l1, Mad2l1, Maf1, Mafb, Magee1, Magt1, Mamdc2, Man1a1, Man1a2,
Manf, Maob, Map1lc3a, Map2k6, Map3k20, Map4k2, Map4k4, Mapk1, Mapkapk5, Marcks, Mars1, Mbl1, Mcf2l, Mcm10, Mcrip2, Mcts2, Mdfic, Me1, Meis1, Meis2, Melk, Metap1d, Mettl16, Mfhas1, Mgat1,
Mgat2, Mgat4b, Mgll, Mgme1, Micall2, Miga1, Miga2, Mims2, Mink1, Miox, Mipep, Mknk2, Mlec, Mlycd, Mmachc, Mmd, Mmgt1, Mmp19, Mmp2, Mmp24, Morc4, Mospd2, Mpc1, Mpc2, Mpdz,
Mpeg1, Mppe1, Mrc1, Mreg, Mrnip, Mrpl40, Mrpl47, Mrpl49, Mrpl50, Mrpl51, Mrps18b, Mrps2, Mrps33, Mrto4, Ms4a6a, Msh3, Msmo1, Msn, Msra, Msrb3, Mt2, Mta3, Mterf2, Mterf4, Mtf1,
Mthfsd, Mtmr11, Mtmr7, Mtrf1l, Mttp, Mup4l1, MUP8, Mxd1, Mybbp1a, Mybl1, Mycbp2, Mycl, Myh7b, Myl9, Mylip, Mylk, Myo10, Myo18a, Myo1b, Myo1c, Myo5b, Myrf, Naa20, Nabp1, Naga,
Nags, Nap1l1, Napg, Nars1, Nat8, Nbn, Ncapg2, Nceh1, Ndc1, Ndrg2, Ndufa3, Ndufa7, Ndufaf4, Ndufv3, Nectin3, Neu2, Neurl1, Nfat5, Nfe2l1, Nfkbiz, Nfu1, Nhej1, Nherf1, Nherf2, Nhlrc2,
Niban1, Nif3l1, Nifk, Nim1k, Nip7, Nipal2, Nkain1, Nmd3, Nme4, Nmi, Nnmt, Nob1, Noc2l, Nol3, Nol6, Nolc1, Nop16, Nop56, Nop58, Nostrin, Nox4, Npdc1, Npepl1, Npl, Nprl3,
Nqo1, Nr1d2, Nr2c1, Nr2c2ap, Nr3c1, Nrep, Nrp1, Nrxn1, Nsa2, Nsfl1c, Nsmce1, Nsmce3, Nt5c3b, Nt5e, Nucleolin, NUDT10, Nudt16, Nudt2, Nudt4, Nup205, Nup37, Nup43, Nup98, Nupr1, Nusap1,
Nutf2, Oaf, Obi1, Obp3, Ociad1, Ociad2, Odc1, Odf2l, Ogdh, Ola1, Olfml3, Opn3, Orc3, Omd, Osbpl1a, Osbpl3, Osbpl8, Osgin2, Ostm1, Ostn, Otub2, Otud6b, Oxsr1, P2ry14, P2ry2,
P4hb, Pa2g4, Pabpc4, Pah, Pak1ip1, Palmd, Pals2, Pam16, Pank1, Pank2, Papss2, Paqr7, Paqr8, Parm1, Parp14, Parp9, Parvb, Pbk, Pbxip1, Pcbp4, Pcdh18, Pck1, Pck2, Pclaf, Pcp4l1,
Pcsk6, Pctp, Pcyox1, Pdcd4, Pdcl3, Pde4b, Pde8a, Pdgfra, Pdgfrb, Pdhx, Pdia3, Pdia5, Pdk4, Pdlim2, Pdp2, Pdrg1, Pdxkl1, Pdxp, Peli2, Pelo, Per2, Pex11a, Pex16, Pex19, Pex39,
Pfkfb1, Pfkp, Pgam5, Pgrmc2, Pgs1, Phc1, Phf19, Phgdh, Phlda3, Phtf2, Piezo1, Pik3ap1, Pik3c2g, Pip4p2, Pitrm1, Pkdcc, Pkhd1l1, Pkib, Pklr, Pkp4, Pla2g4a, Pla2g6, Plau, Plbd2, Plcxd2,
Pld3, Pld4, Plek2, Plekha1, Plekhb1, Plekhd1, Plin2, Plin5, Plk4, Plpp3, Plpp6, Pltp, Plvap, Pm20d1, Pm20d2, Pmm1, Pmp22, Pnisr, Pno1, Pnp, Pnpla3, Pnpla8, Pnpo, Poglut1, Pold3,
Pole, Polg, Polg2, Polr1b, Polr1d, Polr1e, Polr2e, Polr3a, Pon1, Pon2, Pon3, Popdc2, Pou3f3, Ppa1, Ppa2, Ppan, Ppara, Ppcs, Ppfibp1, Ppia, Ppic, Ppl, Ppm1h, Ppme1, Ppox,
Ppp1r12a, Ppp1r14a, Ppp1r14c, Ppp1r21, Ppp1r26, Ppp1r9b, Ppp2ca, Ppp2r1b, Ppp2r2d, Pradc1, Praf2, Prc1, Prdx4, Prelid2, Prkaa1, Prkaca, Prkcb, Prkcd, Prkdc, Prmt2, Prmt7, Procr, Prodh1, Prr15, Prr5,
Prrc1, Prrc2a, Prrg4, Prss23, Prss32, Prss36, Prune2, Prxl2b, Prxl2c, Psat1, Psen2, Psma1, Psma2, Psma4, Psma5, Psma6, Psma7, Psmb10, Psmb4, Psmb7, Psmb8, Psmc1, Psmc4, Psmc5, Psmd13,
Psmd14, Psmd2, Psmd6, Psmg2, Psph, Pter, Ptges2, Ptgfr, Ptgfrn, Ptgr3, Ptgs1, Pth1r, Ptms, Ptn, Ptprb, Ptprc, Ptprf, Ptprj, Ptprk, Ptprm, Ptprn2, Ptprs, Ptrh2, Pts, Pxdc1,
Pxdn, Pxmp4, Pxn, Pxylp1, Pycard, Qpct, Qprt, Qsox1, Qtrt1, R3hdm2, Rab11fip4, Rab17, Rab30, Rab32, Rab38, Rab40b, Rab9a, Rabggtb, Rac2, Racgap1, Rad23a, Rad9b, Ramp1, Ramp2, Rangrf,
Rapgef5, Raph1, Rarb, Rarres2, Rasgrp2, Rasgrp3, Rbbp8, Rbl2, Rbms2, Rbms3, Rbp1, Rbp2, Rcan1, Rcbtb1, Rcc2, Rchy1, Rcl1, Rcn2, Rcor1, Rdh10, Rdh5, Rdh7, Reln, Rem2, Retreg1,
Retsat, Rfwd3, RGD1559600, RGD1564480, Rgl1, Rgs10, Rhbdd1, Rhbdf1, Rhob, Rhobtb3, Rhof, Rida, Rig1, Rimkla, Rin3, Riox1, Riox2, Ripply1, Rmdn2, Rmp24, Rnase4, Rnaseh2c, Rnd2, Rnd3, Rnf144a,
Rnf144b, Rnf213, Rnf217, Rnf39, Rnf40, Rnps1, Rogdi, Rpl12, Rpl18a, Rpl23a, Rplp2, Rprm, Rps24, Rps6ka3, Rpusd3, Rrbp1, Rrm1, Rrp1, Rrp12, Rrs1, RT1-S3, Rtca, Rtf1, Rtn4, Rtn4rl1,
Rtn4rl2, Rxrg, S100a10, S100a6, S1pr1, Sack1f, Sacs, Samd9l2, Samm50, Sardh, Sars1, Sat2, Saxo4, Sbno2, Scarb1, Scarb2, Scd, Scfd2, Scn1b, Scnn1b, Scpep1, Scrn3, Sdc1, Sdc2, Sdc4,
Sdf2l1, Sebox, Sec11c, Sec24d, Sec61a2, Sec63, Sel1l, Selenbp1, Selenop, Selenow, Serf1, Serinc2, Serpina11, Serpina3m, Serpina4, Serpina7, Serpinb6a, Serpind1, Serpine2, Serpinf1, Serpinf2, Sertad1, Setd4, Sez6, Sft2d2,
Sgcb, Sgf29, Sgms1, Sh2b3, Sh2d4a, Sh3bgrl2, Sh3bp4, Sh3bp5, Sh3glb1, Shb, Shisa3, Siae, Sidt1, Sidt2, Sik2, Sik3, Siral2, Sirpa, Skap2, Slc12a2, Slc13a4, Slc16a1, Slc16a12, Slc16a6, Slc17a2,
Slc17a3, Slc17a4, Slc18a1, Slc20a2, Slc22a1, Slc22a23, Slc22a25, Slc22a3, Slc22a30, Slc22a5, Slc22a8, Slc23a2, Slc24a3, Slc25a10, Slc25a12, Slc25a13, Slc25a15, Slc25a20, Slc25a23, Slc25a38, Slc25a4, Slc25a42, Slc25a45, Slc25a48, Slc26a1,
Slc27a1, Slc27a2, Slc27a5, Slc28a2, Slc29a1, Slc2a1, Slc2a2, Slc2a5, Slc30a1, Slc30a10, Slc30a7, Slc31a1, Slc33a1, Slc35a1, Slc35a3, Slc35d2, Slc37a4, Slc38a10, Slc38a3, Slc39a14, Slc39a7, Slc39a8, Slc3a2, Ca1, Slc41a2,
Slc43a1, Slc43a2, Slc44a4, Slc45a3, Slc46a1, Slc46a3, Slc4a4, Slc60a2a, Slc66a3, Slc6a20b, Slc6a6, Slc6a8, Slc7a7, Slc9d1, Slco1a1, Slco1b2, Slco2b1, Slco4a1, Slfn2, Slfn5, Slpi, Smarca2, Smc4, Smc6, Smco4,
Smim1, Smim20, Smim22, Smn1, Smo, Smoc1, Smpd3, Smpdl3a, Smtn, Snapc2, Snrnp25, Snrnp48, Snx10, Snx24, Sod3, Sorbs1, Xdh, Sorl1, Sox17, Sparc, Spc24, Spc25, Spin2b, Spink1, Spmip11,
Spon2, Sppl2a, Spry1, Spsb4, Sptbn2, Sqle, Sqor, Srd5a1, Srfbp1, Srp19, Srpk1, Srsf10, Srsf6, Srsf9, Ssr1, Ssr3, Ssu72, Ssx2ip, St3gal1, St6gal1, St6galnac3, St6galnac4, Stab1, Stab2, Stac3,
Stard10, Stard13, Stard5, Stat3, Steap4, Stip1, Stk24, Stn1, Stom, Stx2, Stxbp6, Styxl1, Sub1, Suclg1, Sugct, Sulf2, Sult1c2a, Sult2b1, Sumf1, Sun2, SUPT3, Surf4, Sybu, Syf2, Synpo,
Taf4b, Tagln, Tango2, Tars1, Tbc1d8b, Tcea3, Tcerg1, Tcf21, Tcirg1, Tcn2, Tcp11l2, TCPM1, Tead1, Tef, Tefm, Ten1, Tenm2, Tent2, Tent5c, Tet2, Tet3, Tfam, Tfap4, Tfb1m, Tfec,
Tfpi, Tfpt, Tfrc, Tgif1, Tgoln2, Thbd, Them4, Them7, Thg1l, Thnsl1, Thop1, Thumpd3, TIC1, Timcc, Timm10b, Timm17a, Timm21, Timm8a1, Timm9, Timp1, Timp2, Tk1, Tkfc, Tlcd1, Tlcd4,
Tlk1, Tm7sf2, Tma16, Tmbim7, Tmed9, Tmem106a, Tmem106b, Tmem120a, Tmem123, Tmem127, Tmem147, Tmem14c, Tmem160, Tmem163, Tmem184c, Tmem185b, Tmem209, Tmem219, Tmem256, Tmem263, Tmem37, Tmem38b, Tmem63a, Tmem86a, Tmem97,
Tmsb4x, Tmtc1, Tnfaip1, Tnfaip2, Tnfaip3, Tnfrsf12a, Tnfrsf1a, Tnfrsf9, Tnfsf13, Tob2, Tom1l3, Tomm20, Tomm5, Tomm6, Top2a, Tor1aip2, Tp53i11, Tp53inp2, Tp53rkb, Tpm2, Tpst2, Traf6, Tram1, Trappc4, Trib3,
Trim2, Trim37, Trim47, Trim5, Trit1, Trmt1, Trmt10b, Trmt6, Trmt61a, Trmt9b, Trpc2, Trpm7, Trub1, Tsc22d1, Tsfm, Tshz1, Tspan13, Tspan3, Tspan6, Tspan7, Tsr1, Tstd3, Ttc28, Ttc36, Ttc7a,
Tubb6, Tubgcp2, Tusc3, Twsg1, Txlng, Txndc11, Txnip, Txnrd3, Tyk2, Tyms, Tyro3, Tyrobp, Tysnd1, U2af1, Ube2d3, Ube2e1, Ube2e3, Ube4b, Ubp1, Ubtd2, Ucp3, Ufd1, Ugp2, Ugt2a1, Ugt2b,
Ugt2b1, Ugt2b15, Ugt2b34, Ugt2b34l1, Umps, Unc119, Unc5b, Unc93b1, Upf3b, Uri1, Usp10, Usp11, Usp14, Usp25, Usp38, Usp46, Utp14a, Utp20, Utp25, Vamp7, Vasn, Vav1, Vcl, Vdac2, Vegfb,
Vezt, Vim, Vipr1, Vldlr, Vma12, Vnn1, Vtn, Vwa8, Washc4, Wbp1l, Wdr12, Wdr3, Wdr43, Wdr45, Wfdc1, Wipf1, Wipi1, Wwc2, Xiap, Xk, Xpnpep2, Xpo5, Xrcc5, Xrn1, Xtbd1,
Xylt2, Yars1, Yars2, Ybx3, Yeats4, Ypel3, Ythdf2, Ywhag, Zbed3, Zbtb20, Zbtb44, Zcchc24, Zdhhc13, Zdhhc2, Zeb2, Zfand2a, Zfas1, Zfp202, Zfp275, Zfp292, Zfp36l1, Zfp36l2, Zfp385a, Zfp423, Zfp455l1,
Zfp612, Zfp672, Zfp68, Zfp729, Zfp758, Zfp869, Zmynd11, Znrd2, Znrf2, Znrf3, Zpr1, Zranb3, Zswim6, Zwilch, Zwint
